# pipemidic acid-3093

Organism: Homo sapiens
Source: Harmonizome dataset CMAP Signatures of Differentially Expressed Genes for Small Molecules
Set type: small molecule perturbation
Association: gene-small molecule associations by differential expression of gene following small molecule perturbation
Measurement: gene expression by microarray

Increased expression (96):
ABTB2 ACSF2 ACVR1B ADISSP ALDH1B1 ALDOB AP1M2 APBB2 ARMC9 ATF5 BCAT2 BHMT2 CAT CCKAR CCL22 CDH6 CLTC COMT COPE DDR1-DT DIAPH2-AS1 DLC1 DNM2 FAS FBN1
FEZ2 FOSL2 FSCN3 FSTL1 GATA4 GDF5 GKN1 GRM6 HDAC11 HDAC7 HEMK2 HNF4A IGKV1D-13 IMPG2 IRF2BP1 ITGB3 ITPK1 ITPKA KCNJ5 KCNQ1 KHK KLF6 LGALS4 LTBP1 LZTS3
MAST2 MINK1 MIP MLXIP MPP3 MPPE1 MUC1 NR2F2 OAS3 PACS1 PARVB PCDHGB6 PCNX1 PDE4DIP PDGFA PFKFB4 PGAP3 PLA2G7 PLAAT2 PLCL2 POU3F2 PRAMEF11 PRELID3A PRICKLE3 PRY
RAB33A RUNX1T1 SCIN SIGLEC7 SLC14A1 SLC35D2 SNAPC2 SPATA2L SPRR1B SRSF7 STARD13 TERT TFPI TGFBRAP1 TMEM176B TSKU VSIG10 XAB2 XPNPEP1 ZC3H13 ZNF646

Decreased expression (96):
- BSCL2 (BSCL2 lipid droplet biogenesis associated, seipin)
- TMC5 (transmembrane channel like 5)
- SREK1IP1 (SREK1 interacting protein 1)
- VCPIP1 (valosin containing protein interacting protein 1)
- GPR3 (G protein-coupled receptor 3)
- ENAH (ENAH actin regulator)
- TPM3 (tropomyosin 3)
- RWDD2A (RWD domain containing 2A)
- TAS2R10 (taste 2 receptor member 10)
- LRP3 (LDL receptor related protein 3)
- GRWD1 (glutamate rich WD repeat containing 1)
- TNNT1 (troponin T1, slow skeletal type)
- GPR19 (G protein-coupled receptor 19)
- ATAD5 (ATPase family AAA domain containing 5)
- MXD3 (MAX dimerization protein 3)
- SCGB2A2 (secretoglobin family 2A member 2)
- ERCC3 (ERCC excision repair 3, TFIIH core complex helicase subunit)
- KCNS1 (potassium voltage-gated channel modifier subfamily S member 1)
- STRA13
- TM7SF2 (transmembrane 7 superfamily member 2)
- IL4R (interleukin 4 receptor)
- CCDC25 (coiled-coil domain containing 25)
- FOXN2 (forkhead box N2)
- WWC2 (WW and C2 domain containing 2)
- UPP1 (uridine phosphorylase 1)
- SLC16A4 (solute carrier family 16 member 4)
- CENPT (centromere protein T)
- CHM (CHM Rab escort protein)
- CRYL1 (crystallin lambda 1)
- PARP11 (poly(ADP-ribose) polymerase family member 11)
- MAGOHB (mago homolog B, exon junction complex subunit)
- CRIP1 (cysteine rich protein 1)
- FHOD1 (formin homology 2 domain containing 1)
- ABCA7 (ATP binding cassette subfamily A member 7)
- ASPN (asporin)
- CHKB (choline kinase beta)
- ARHGEF1 (Rho guanine nucleotide exchange factor 1)
- S100A12 (S100 calcium binding protein A12)
- TPRA1 (transmembrane protein adipocyte associated 1)
- CTDP1 (CTD phosphatase 1)
- C1RL (complement C1r subcomponent like)
- ASB13 (ankyrin repeat and SOCS box containing 13)
- PRAF2 (PRA1 domain family member 2)
- ZNF862 (zinc finger protein 862)
- ST7L (suppression of tumorigenicity 7 like)
- RABAC1 (Rab acceptor 1)
- SCRN3 (secernin 3)
- NPL (N-acetylneuraminate pyruvate lyase)
- PIGA (phosphatidylinositol glycan anchor biosynthesis class A)
- RGL1 (ral guanine nucleotide dissociation stimulator like 1)
- ZNF215 (zinc finger protein 215)
- RHBDF2 (rhomboid 5 homolog 2)
- NSMF (NMDA receptor synaptonuclear signaling and neuronal migration factor)
- RCAN3 (regulator of calcineurin 3)
- KLHDC4 (kelch domain containing 4)
- TRPV2 (transient receptor potential cation channel subfamily V member 2)
- DEPDC1 (DEP domain containing 1)
- PPDPF (pancreatic progenitor cell differentiation and proliferation factor)
- C14orf93 (chromosome 14 open reading frame 93)
- POLR1G (RNA polymerase I subunit G)
- THBS3 (thrombospondin 3)
- ZHX2 (zinc fingers and homeoboxes 2)
- ULK1 (unc-51 like autophagy activating kinase 1)
- PROS1 (protein S)
- MLYCD (malonyl-CoA decarboxylase)
- FLCN (folliculin)
- MTMR12 (myotubularin related protein 12)
- USB1 (U6 snRNA biogenesis phosphodiesterase 1)
- AP1B1 (adaptor related protein complex 1 subunit beta 1)
- TRDMT1 (tRNA aspartic acid methyltransferase 1)
- CLGN (calmegin)
- NUPR1 (nuclear protein 1, transcriptional regulator)
- IER3IP1 (immediate early response 3 interacting protein 1)
- RPL13P5 (ribosomal protein L13 pseudogene 5)
- BCL7A (BAF chromatin remodeling complex subunit BCL7A)
- DPY19L2P2 (DPY19L2 pseudogene 2)
- C1orf56 (chromosome 1 open reading frame 56)
- GPR22 (G protein-coupled receptor 22)
- STARD8 (StAR related lipid transfer domain containing 8)
- AP5Z1 (adaptor related protein complex 5 subunit zeta 1)
- CLUH (CLUH binding protein of NUMT mRNA)
- KIAA0319L (KIAA0319 like)
- QTRT1 (queuine tRNA-ribosyltransferase catalytic subunit 1)
- CASP3 (caspase 3)
- PMCH (pro-melanin concentrating hormone)
- CDKN2D (cyclin dependent kinase inhibitor 2D)
- AKTIP (AKT interacting protein)
- SNIP1 (Smad nuclear interacting protein 1)
- MKLN1 (muskelin 1)
- EPS8 (EGFR pathway substrate 8, signaling adaptor)
- RAB23 (RAB23, member RAS oncogene family)
- ABCA5 (ATP binding cassette subfamily A member 5)
- DHX57 (DExH-box helicase 57)
- TNFRSF10D (TNF receptor superfamily member 10d)
- ARMC6 (armadillo repeat containing 6)
- RNF25 (ring finger protein 25)
